# flufenamic acid-2104

Organism: Homo sapiens
Source: Harmonizome dataset CMAP Signatures of Differentially Expressed Genes for Small Molecules
Set type: small molecule perturbation
Association: gene-small molecule associations by differential expression of gene following small molecule perturbation
Measurement: gene expression by microarray

Increased expression (98):
RARS1, SNORA21, COLGALT2, STC1, GALT, MOCS1, RSPH14, HNRNPM, ITGB5, NFX1, LINC00597, ASAP1-IT1, FGF1, TNFSF15, ERMAP, ALDH7A1, AKT3, BMP4, SLA, SEMA4G, FURIN, OAS1, CSTF2T, PCNX2, BAX,
PER3, TMEM231, YTHDC1, PHF1, MYH15, LMNB1, SYNE3, RTEL1, SLC17A2, DXO, METTL5, RGS14, HIRA, KCNG1, TAT, JUND, ALOXE3, CASP2, THRAP3, GIT1, FCMR, TRAF4, TDRKH, SCARB1, SCN11A,
HLA-DPA1, ALDH3B1, SP100, DCAF13, PIGC, SORBS2, GAL3ST4, SYMPK, PDLIM4, SSX3, SLC48A1, PTPN3, CPS1, CCP110, AP1S1, PLBD1, LRRFIP1, DRD2, YY2, ALDH1B1, FARP2, TRIM25, INO80B, PRR14L, ZKSCAN1,
TNC, ZNF710, TAOK1, CFAP69, PAFAH2, OR7E47P, NT5M, MINK1, IL6ST, PPP1R3D, RAB3IL1, LOC729164, ZNF37BP, MACF1, MTNAP1, EML2, PDCD6, EYA4, NF2, SRRM2, KYNU, RAD51B, IFI6

Decreased expression (97):
- AAAS (aladin WD repeat nucleoporin)
- ABCA3 (ATP binding cassette subfamily A member 3)
- ACOX2 (acyl-CoA oxidase 2)
- ADCY6 (adenylate cyclase 6)
- ADGRG2 (adhesion G protein-coupled receptor G2)
- ALDH3A1 (aldehyde dehydrogenase 3 family member A1)
- ANKRD13C-DT (ANKRD13C divergent transcript)
- APLP1 (amyloid beta precursor like protein 1)
- ARHGAP45 (Rho GTPase activating protein 45)
- BNC1 (basonuclin zinc finger protein 1)
- BRAF (B-Raf proto-oncogene, serine/threonine kinase)
- BRIP1 (BRCA1 interacting DNA helicase 1)
- C1orf115 (chromosome 1 open reading frame 115)
- CDC42EP1 (CDC42 effector protein 1)
- CDK5RAP2 (CDK5 regulatory subunit associated protein 2)
- CLCN2 (chloride voltage-gated channel 2)
- CNNM3 (cyclin and CBS domain divalent metal cation transport mediator 3)
- CNPY3 (canopy FGF signaling regulator 3)
- CNTNAP1 (contactin associated protein 1)
- DDIT3 (DNA damage inducible transcript 3)
- DDX54 (DEAD-box helicase 54)
- DEAF1 (DEAF1 transcription factor)
- DENND2B (DENN domain containing 2B)
- DHX8 (DEAH-box helicase 8)
- DMTF1 (cyclin D binding myb like transcription factor 1)
- DMXL1 (Dmx like 1)
- EGF (epidermal growth factor)
- EHD3 (EH domain containing 3)
- EPHX2 (epoxide hydrolase 2)
- EPPK1 (epiplakin 1)
- FBXL7 (F-box and leucine rich repeat protein 7)
- FKBP10 (FKBP prolyl isomerase 10)
- FOXD1 (forkhead box D1)
- GABPA (GA binding protein transcription factor subunit alpha)
- GDPD3 (glycerophosphodiester phosphodiesterase domain containing 3)
- GPATCH1 (G-patch domain containing 1)
- GSDMD (gasdermin D)
- H2BC4 (H2B clustered histone 4)
- HCFC2 (host cell factor C2)
- HECA (HECA ribonucleoprotein granule regulator)
- HINFP (histone H4 transcription factor)
- HIVEP2 (HIVEP zinc finger 2)
- HSF2BP (heat shock transcription factor 2 binding protein)
- IGFLR1 (IGF like family receptor 1)
- IRAK4 (interleukin 1 receptor associated kinase 4)
- IRF2 (interferon regulatory factor 2)
- IRF2BP1 (interferon regulatory factor 2 binding protein 1)
- ISYNA1 (inositol-3-phosphate synthase 1)
- KDM4D (lysine demethylase 4D)
- LRRC8E (leucine rich repeat containing 8 VRAC subunit E)
- MAN2C1 (mannosidase alpha class 2C member 1)
- MAPK12 (mitogen-activated protein kinase 12)
- MFSD12 (major facilitator superfamily domain containing 12)
- MICAL3 (microtubule associated monooxygenase, calponin and LIM domain containing 3)
- MOGS (mannosyl-oligosaccharide glucosidase)
- MORC3 (MORC family CW-type zinc finger 3)
- MOXD1 (monooxygenase DBH like 1)
- MYO1D (myosin ID)
- NCS1 (neuronal calcium sensor 1)
- NDEL1 (nudE neurodevelopment protein 1 like 1)
- NHERF1 (NHERF family PDZ scaffold protein 1)
- NINL (ninein like)
- PAQR6 (progestin and adipoQ receptor family member 6)
- PARM1 (prostate androgen-regulated mucin-like protein 1)
- PARP16 (poly(ADP-ribose) polymerase family member 16)
- PDZD2 (PDZ domain containing 2)
- PHKG2 (phosphorylase kinase catalytic subunit gamma 2)
- PPP1R9A (protein phosphatase 1 regulatory subunit 9A)
- PTK6 (protein tyrosine kinase 6)
- PUS7L (pseudouridine synthase 7 like)
- RIC8B (RIC8 guanine nucleotide exchange factor B)
- RNF216 (ring finger protein 216)
- RPAP2 (RNA polymerase II associated protein 2)
- RUVBL1 (RuvB like AAA ATPase 1)
- SAMD9 (sterile alpha motif domain containing 9)
- SERTAD3 (SERTA domain containing 3)
- SH2D2A (SH2 domain containing 2A)
- SLC1A3 (solute carrier family 1 member 3)
- SLC75A1 (solute carrier family 75 member 1)
- SNTA1 (syntrophin alpha 1)
- SREBF2 (sterol regulatory element binding transcription factor 2)
- STEEP1 (STING1 ER exit protein 1)
- TBCCD1 (TBCC domain containing 1)
- TESK1 (testis associated actin remodelling kinase 1)
- TIPRL (TOR signaling pathway regulator)
- TMEM184C (transmembrane protein 184C)
- TRIM45 (tripartite motif containing 45)
- TSPAN8 (tetraspanin 8)
- TTBK2 (tau tubulin kinase 2)
- TUBA3C (tubulin alpha 3c)
- XPC (XPC complex subunit, DNA damage recognition and repair factor)
- XRCC1 (X-ray repair cross complementing 1)
- YIPF3 (Yip1 domain family member 3)
- ZBTB39 (zinc finger and BTB domain containing 39)
- ZNF254 (zinc finger protein 254)
- ZNF280D (zinc finger protein 280D)
- ZNF304 (zinc finger protein 304)
